Organism: Homo sapiens
Source: Harmonizome dataset LINCS L1000 CMAP Chemical Perturbation Consensus Signatures
Set type: small molecule perturbation
Association: gene-small molecule associations by differential expression of gene following small molecule perturbation
Measurement: gene expression by L1000 assay

Increased expression (347):
LPAR2, CYLC2, PLA2G1B, TNFAIP1, CCL7, CRYBA2, XRCC6, HSD17B6, RAD21L1, ATP13A3, CHRNB4, PTPRF, PDE6H, GATA4, MYO7B, RARS2, PLAAT1, ADAMTS20, PIWIL1, ZDHHC8BP, ZNF214, GLRA3, PURG, SMG7-AS1, B3GALT2,
PLS3, MATCAP2, OLR1, MYH4, SNX29P2, LPA, AOC3, CYP2C19, CYP39A1, XIAP, KRT12, WNT2B, ZNF407, CLSPN, AGFG2, MAU2, FCN3, KRT20, SPATA6L, C6, GGA2, H2BC5, RPGRIP1L, CPA1, MYH11,
EFCAB14, VGLL3, CYP4B1, FGF12, SNX13, CWC25, CACNA1C, CDH13, CRYBG2, KCNMA1, ARSJ, KTN1, BCLAF1, LRRC2, BAIAP2L2, UBE3C, CCDC144A, ZNF204P, EN1, SYNE2, CTPS1, SPO11, AFAP1, ARL15, PTH,
AGGF1, TSN, PITPNB, SLC4A1AP, AGBL3, MAP3K4, LCOR, PAPOLB, RFPL1, WLS, ATRN, CKMT2, OR3A1, SERPING1, SLC14A1, FAM13C, ST13, VEGFA, ZNF674, RPE65, FEZF2, ZNF80, CAMK2G, TMPRSS2, CTSZ,
TAF1B, DPYSL3, IQGAP1, THBS2, PPP1CB, GADD45A, MFAP5, CNGA1, CMPK1, MCFD2, MSH6, F8, DMRT1, CYP1A2, DMXL1, GBP2, DHFRP3, SLC6A1, GYS2, CPSF4, CLEC2D, GCC1, AMIGO2, VPS54, HTR2A,
ELAVL2, LDHAL6B, ETAA1, IMMT, ZNF471, ELK4, KNL1, EDDM3B, ADCY10, TSPAN2, ANO1, ZNF23, STAMBPL1, PPP1R3A, SREK1IP1, NFASC, CRISP2, SMG1, SEMG1, TMX4, TNFSF15, FAM131B, PDZRN3, GPR75, TULP2,
PSMG1, ACOXL, ITIH4, CDH17, NEK1, SH3BP5, DIS3, CAMSAP2, LUC7L3, TCP11L1, HPS5, CETP, MAP3K5, CALCOCO2, POLR3F, DESI1, CLCA3P, COL19A1, FCN2, SCUBE3, LEFTY1, ACSL6, HAPLN1, MAP4K5, RPL41,
GRB14, PCYT1A, GOSR1, HBE1, SOX30, GREM1, MARCO, MTMR7, ZNF223, KCTD20, IL1A, MYLK, PTPRK, PTPRR, TRIM23, PHF14, TAF1A, BRINP3, GNL2, NIN, OPRM1, RTCB, FKBP14, SUMO1, RAP1A,
PEX5L, ADAMTS6, CEP97, PRPF3, DHX9, GNG12, TNS1, PDE2A, IVNS1ABP, STEAP3, CCDC121, CHST3, EPPIN, HPSE, B4GALT4, USH2A, AP4E1, DDX1, TEX12, CDY1, MIR9-1HG, ERP29, SEMG2, TSSK1B, DENND5B,
FXR1, KCNK2, SMR3A, SEC62, ASCL2, MAML3, PNLIP, UFC1, APOL6, EXOC6B, HRH4, TOR1AIP1, POPDC2, INSL6, IFI16, CDK5RAP3, CDC5L, IL36G, DCAF6, SPICE1, NDUFS2, NCOA3, PDC, ADRA1D, TM2D3,
TFCP2L1, SUV39H2, MCF2L2, VIP, BPNT1, TRA2B, FCGR1A, HTATSF1, MOBP, MAB21L2, USP47, ZNF287, GABRA3, MSR1, CMKLR2, YJU2B, CFTR, ACTA2, ABCA11P, GP6, VHL, ITGA5, ZNF573, HAO1, OR10J1,
IL2, ITGB1BP2, C8B, MAP3K7CL, CHM, GCKR, ZNF81, NDP, ART3, HMBOX1, ECM2, MPRIP, DKC1, AMELX, MTRF1L, ATG10, HNRNPA2B1, DHX16, FZD3, BCHE, NRG1, SLC25A31, SLC30A4, LPAL2, UGT2B17,
RNPS1, TRMT44, DEK, TOB1, SLC12A2, IFNA8, HOXD3, GRIK3, GOLGB1, CCDC177, SF3A1, SGCG, KLHDC8A, TMOD2, TAF7, PRND, GCGR, ACTR10, CCL23, PID1, FERMT2, ADH1A, CSF2, COL1A2, HS3ST3B1,
PIK3R5, CWH43, SMCO4, ZFP37, HOXA2, EIF3E, TNNI3K, RNF17, COL3A1, ACYP2, MBTPS1, PAX4, ATP9A, EIF5B, SPRYD7, KLHL12, TEX2, ANKRD7, DNASE1, KCNH6, OPN1SW, TUG1

Decreased expression (288):
RPS27A PHYHIP C11orf21 EGOT TYRP1 OCA2 WHRN SERTAD3 TRIM48 STK25 MADCAM1 PPM1H RGS9 RPS29 HPS1 EPHA4 RPL37 GFRA3 PRKAR2B TYR CCN3 FKBP1B RENBP ATP7B SLC6A13
PLGRKT DNM3 GPR137 RELB B3GNT4 FTL HBQ1 SLCO4C1 AFP ZBTB24 RHAG PECR FMO1 KIR3DL3 RPL13A CAMK1 APOE NRIP2 CSF2RB MCOLN3 GPR143 PSTPIP1 RPS3A CD160 CIT
KLF1 UROS PMEL OLA1 FBRS CNDP2 GBA3 EDA CLDN16 PLEKHA4 DTYMK SLC22A6 PGLYRP4 SFRP1 LIM2 GLI1 NCDN ATOX1 CAPN9 PYCARD FRAS1 SYT2 KCNIP2 RNF208 SLC22A2
HEY2 PRDM1 COPS7B RIN2 CXCR4 EVL PRUNE1 ZMYND10 PAK3 TARBP2 P2RY14 CD8A SPEF1 ANKRD28 MYOD1 EN2 JHY TIMM22 RPL28 SSX3 ABCA2 PIERCE1 AGAP1 UBTD1 MEOX1
FOXN1 EMCN MYL5 MIR124-1HG HRH2 WNT8B COX8A RPS14 KLRK1 SLC66A2 AMPH BMP2 RAB38 H2AX FCER1A DHRS7B UCHL1 CLDN6 CBFA2T3 NUDT18 CD207 GDF2 CLEC4A RPL29 NMT2
THAP4 MFF CRLF1 ITM2B GIT1 VEGFB HYDIN A4GALT PRLR KDELR1 MYCL SLC35D2 USP19 BCL2L1 HAAO CXCR1 AKR1C3 TBC1D17 BEST1 CCDC106 GATA1 ALPG PDZK1IP1 FBXW10B CDH6
RELN DYNLRB1 TMEM176A ZNF556 GSK3A VRTN MCTP1 NDUFS8 GRM1 LHX1 GRINA HTR3A MAST4 LORICRIN C2CD2 KLRD1 SNCA CD200 KCNJ15 HBBP1 CYBA CHIA AJAP1 RPL22 C1orf115
ABCG4 GPX4 TCF15 IGSF1 GPR88 CHMP4A IFIT2 ARHGEF9 KCTD14 CRTAM HS1BP3 AGAP2 ZHX2 AFF2 RRAS SLC6A12 MATN4 BTN2A3P KIF5A AIF1 TNN CAPN10 DLEC1 PDGFD TEX264
RASGRP1 ST20 LY6G6C GRIK5 DRC11 DNAH3 ADGRE3 CHN1 IL5RA TRIM17 EFNB2 NPEPL1 PRKCZ SLC22A14 PLK2 TPPP SAXO6 SPX DYNLL1 SLC22A11 CISH TNFRSF14 HDAC11 CSF1R SLC11A2
ATIC UGCG H2BC3 CD1C RPL11 HBZ KRT2 ZIC4 DNAAF11 B3GAT3 DHRS12 ATN1 LIPF DDN TRIM62 RAB32 FGL2 DENND1C CYP7B1 ACP5 ASAH1 NPHS2 P3H1 LGALS8 NAAA
PSME1 TEX13B BBLN EXTL2 GNB1 TSNAXIP1 APOM NDUFA3 COL9A3 TAL1 UROD STAP2 EFCAB6 POU5F1B MMP17 MINDY1 GRM4 CUBN SPON2 ZNF467 ATF5 CHST12 ERF PIP4K2A KLK14
ABCB1 SATB2 NNAT ECE2 KCNMB3 HBD SLC4A1 B9D1 KL PTER PHB2 SALL2 KCNMB4

Gene set: BRD-K05969019
